CPC006 PL21 6H-px12-30.0
Homo sapiens, Enrichr library LINCS L1000 Chem Pert

Set type: genes differentially expressed after treatment with a drug or compound
Resource: https://clue.io/

Up-regulated or higher (175):
AAK1, AASS, ABLIM1, ACTG1, ADAT1, ADCYAP1, ADH5, AGL, AGO2, AK2, AKR1B1, ANKRA2, ANO10, ANXA11, AP2S1, APEH, APMAP, APOB, APOBEC3G, APOE, APOOL, AQP1, ARID5B, ART1, ATF1,
ATN1, ATP11A, ATXN10, AURKA, B4GALT4, BAHCC1, BAZ2A, BCKDK, BCL10, BCR, C11ORF48, CA14, CACNG4, CACNG5, CAPRIN1, CARMIL1, CCND2, CD244, CD44, CDC20, CDC27, CDHR1, CELSR1, CENPS, CEP68,
CFH, CGGBP1, CHMP1B, CIB2, CLDN7, CLMN, CLU, CNMD, CNPY2, CNTNAP2, COL1A1, COPZ2, CORO1A, DCTD, DDX18, DDX28, DHRS7, DICER1, DLEC1, DNAH6, DNTTIP2, DPM2, DTL, DUSP5, E2F2,
EDEM3, EFR3A, EHD1, EIF1AX, EIF4B, EIF5B, EMC7, ENSA, EPB41L3, EPHA3, ERAP1, ERG, ERLIN1, ESD, ESR1, FAM114A2, FAM149B1, FAM234B, FASN, FBXO9, FN1, FOXC2, FZD3, GAA, GLRX3,
GLUL, GNAS, GRIK1, GTF2H2B, GYS1, HADHA, HEY1, HNF4G, HNRNPH3, HOMER2, HRC, HSPH1, IFNA2, IL13RA1, IL4R, IPO9, ITM2B, JPT2, KCNJ1, KIAA0319, KIF14, KIF18B, KIF1B, KIF5C, KIRREL1,
LAP3, LINC00472, LPAL2, MAGED2, MELK, METTL16, MIA2, MMP1, MOG, MPIG6B, MTCL1, NAGA, NEMP1, NOP14-AS1, NOS3, NR2F6, NSUN6, NTRK2, NUSAP1, OR2B2, P2RY13, PHGDH, PKP3, PMPCA, PNLIPRP2,
PRPF18, PTK2B, PTPRC, RAD50, RARB, REEP5, RNH1, SGCB, SLC75A1, SMC1A, SPAG7, STX1A, SUB1, SYK, TAF1A, TCF21, TNK2, TP53, TSPAN3, UBE2C, UBE2J1, VWA7, WASHC4, XBP1, ZNF586

Down-regulated or lower (106):
- ABHD2 (abhydrolase domain containing 2, acylglycerol lipase)
- ACOT7 (acyl-CoA thioesterase 7)
- AFM (afamin)
- AGER (advanced glycosylation end-product specific receptor)
- APBB2 (amyloid beta precursor protein binding family B member 2)
- APOOL (apolipoprotein O like)
- ARF1 (ARF GTPase 1)
- ARFGEF1 (ARF guanine nucleotide exchange factor 1)
- ARL6IP4 (ARF like GTPase 6 interacting protein 4)
- ARNT (aryl hydrocarbon receptor nuclear translocator)
- ASAP2 (ArfGAP with SH3 domain, ankyrin repeat and PH domain 2)
- ATP7A (ATPase copper transporting alpha)
- BBS7 (Bardet-Biedl syndrome 7)
- BDH1 (3-hydroxybutyrate dehydrogenase 1)
- BLTP2 (bridge-like lipid transfer protein family member 2)
- BRCA1 (BRCA1 DNA repair associated)
- C6 (complement C6)
- CADM1 (cell adhesion molecule 1)
- CALU (calumenin)
- CAPRIN2 (caprin family member 2)
- CCNC (cyclin C)
- CCNF (cyclin F)
- CCPG1 (cell cycle progression 1)
- CDC42BPA (CDC42 binding protein kinase alpha)
- CDK1 (cyclin dependent kinase 1)
- CEP164 (centrosomal protein 164)
- CNTNAP1 (contactin associated protein 1)
- COASY (Coenzyme A synthase)
- COBLL1 (cordon-bleu WH2 repeat protein like 1)
- CORIN (corin, serine peptidase)
- CPEB1 (cytoplasmic polyadenylation element binding protein 1)
- CRISP2 (cysteine rich secretory protein 2)
- CRK (CRK proto-oncogene, adaptor protein)
- CSNK1E (casein kinase 1 epsilon)
- CYP1A1 (cytochrome P450 family 1 subfamily A member 1)
- CYP2A7 (cytochrome P450 family 2 subfamily A member 7)
- DDX6 (DEAD-box helicase 6)
- DICER1 (dicer 1, ribonuclease III)
- DLGAP1 (DLG associated protein 1)
- DNAJB1 (DnaJ heat shock protein family (Hsp40) member B1)
- DPP6 (dipeptidyl peptidase like 6)
- DTYMK (deoxythymidylate kinase)
- ECPAS (Ecm29 proteasome adaptor and scaffold)
- EFCAB14 (EF-hand calcium binding domain 14)
- EFNA4 (ephrin A4)
- ELF4 (E74 like ETS transcription factor 4)
- EP300 (EP300 lysine acetyltransferase)
- EXTL3 (exostosin like glycosyltransferase 3)
- EYA2 (EYA transcriptional coactivator and phosphatase 2)
- F2R (coagulation factor II thrombin receptor)
- FEM1B (fem-1 homolog B)
- FLI1 (Fli-1 proto-oncogene, ETS transcription factor)
- FLNB (filamin B)
- FRY (FRY microtubule binding protein)
- FZR1 (fizzy and cell division cycle 20 related 1)
- GABRE (gamma-aminobutyric acid type A receptor subunit epsilon)
- GAD1 (glutamate decarboxylase 1)
- GART (phosphoribosylglycinamide formyltransferase, phosphoribosylglycinamide synthetase, phosphoribosylaminoimidazole synthetase)
- GH1 (growth hormone 1)
- GM2A (ganglioside GM2 activator)
- HGFAC (HGF activator)
- HMGCR (3-hydroxy-3-methylglutaryl-CoA reductase)
- HSPA1A (heat shock protein family A (Hsp70) member 1A)
- HTR3A (5-hydroxytryptamine receptor 3A)
- ICAM3 (intercellular adhesion molecule 3)
- IKBKB (inhibitor of nuclear factor kappa B kinase subunit beta)
- IKBKE (inhibitor of nuclear factor kappa B kinase subunit epsilon)
- IPO13 (importin 13)
- KCNH4 (potassium voltage-gated channel subfamily H member 4)
- KDSR (3-ketodihydrosphingosine reductase)
- KIAA0319L (KIAA0319 like)
- LINC00652 (long independently transcribed non-coding RNA 652)
- LPGAT1 (lysophosphatidylglycerol acyltransferase 1)
- MMP2 (matrix metallopeptidase 2)
- MRPL19 (mitochondrial ribosomal protein L19)
- MSH6 (mutS homolog 6)
- MSX1 (msh homeobox 1)
- MTERF3 (mitochondrial transcription termination factor 3)
- NHLRC2 (NHL repeat containing 2)
- NOS2 (nitric oxide synthase 2)
- NRAS (NRAS proto-oncogene, GTPase)
- NRIP3 (nuclear receptor interacting protein 3)
- PLS1 (plastin 1)
- PPP1R16B (protein phosphatase 1 regulatory subunit 16B)
- PPP1R17 (protein phosphatase 1 regulatory subunit 17)
- PRKACA (protein kinase cAMP-activated catalytic subunit alpha)
- RADX (RPA1 related single stranded DNA binding protein, X-linked)
- RIGI (RNA sensor RIG-I)
- RPL39L (ribosomal protein L39 like)
- RXYLT1 (ribitol xylosyltransferase 1)
- SINHCAF (SIN3-HDAC complex associated factor)
- SMARCC1 (SWI/SNF related BAF chromatin remodeling complex subunit C1)
- SMNDC1 (survival motor neuron domain containing 1)
- TCF12 (transcription factor 12)
- TDRD3 (tudor domain containing 3)
- TMEM242 (transmembrane protein 242)
- TOR1AIP1 (torsin 1A interacting protein 1)
- TRMT13 (tRNA methyltransferase 13)
- TSPAN6 (tetraspanin 6)
- VGLL4 (vestigial like family member 4)
- WIPI1 (WD repeat domain, phosphoinositide interacting 1)
- WNT6 (Wnt family member 6)
- WSB1 (WD repeat and SOCS box containing 1)
- ZNF783 (zinc finger protein 783)
- ZNHIT2 (zinc finger HIT-type containing 2)
- ZNHIT6 (zinc finger HIT-type containing 6)
